Organism: Homo sapiens
Source: Enrichr library LINCS L1000 Chem Pert
Set type: genes differentially expressed after treatment with a drug or compound
Resource: https://clue.io/

Up-regulated or higher (139):
- ABHD4 (abhydrolase domain containing 4, N-acyl phospholipase B)
- ABLIM1 (actin binding LIM protein 1)
- ACKR3 (atypical chemokine receptor 3)
- ADAM10 (ADAM metallopeptidase domain 10)
- ADAMTS1 (ADAM metallopeptidase with thrombospondin type 1 motif 1)
- AHNAK (AHNAK nucleoprotein)
- AMOTL2 (angiomotin like 2)
- ARID5B (AT-rich interaction domain 5B)
- ATF3 (activating transcription factor 3)
- ATP1B1 (ATPase Na+/K+ transporting subunit beta 1)
- BAMBI (BMP and activin membrane bound inhibitor)
- BCAM (basal cell adhesion molecule (Lutheran blood group))
- BCL6 (BCL6 transcription repressor)
- BLVRB (biliverdin reductase B)
- BTG2 (BTG anti-proliferation factor 2)
- C1R (complement C1r)
- C1RL (complement C1r subcomponent like)
- C1S (complement C1s)
- C3 (complement C3)
- CAPN1 (calpain 1)
- CBLB (Cbl proto-oncogene B)
- CCNG2 (cyclin G2)
- CDH6 (cadherin 6)
- CDR2L (cerebellar degeneration related protein 2 like)
- CEBPD (CCAAT enhancer binding protein delta)
- CES2 (carboxylesterase 2)
- CFB (complement factor B)
- CLIC5 (CLIC family member 5)
- COL4A5 (collagen type IV alpha 5 chain)
- CORO1B (coronin 1B)
- CPB1 (carboxypeptidase B1)
- CRABP2 (cellular retinoic acid binding protein 2)
- CRYAB (crystallin alpha B)
- DHCR24 (24-dehydrocholesterol reductase)
- DNAJB2 (DnaJ heat shock protein family (Hsp40) member B2)
- DNAJB9 (DnaJ heat shock protein family (Hsp40) member B9)
- DSTN (destrin, actin depolymerizing factor)
- DUSP1 (dual specificity phosphatase 1)
- ECH1 (enoyl-CoA hydratase 1)
- EFEMP1 (EGF-like fibulin extracellular matrix protein 1)
- EFNA1 (ephrin A1)
- EPAS1 (endothelial PAS domain protein 1)
- F13A1 (coagulation factor XIII A chain)
- FADS3 (fatty acid desaturase 3)
- FBN2 (fibrillin 2)
- FGF9 (fibroblast growth factor 9)
- FGFR2 (fibroblast growth factor receptor 2)
- FILIP1L (filamin A interacting protein 1 like)
- FLRT3 (fibronectin leucine rich transmembrane protein 3)
- FOLR1 (folate receptor alpha)
- FOSL2 (FOS like 2, AP-1 transcription factor subunit)
- FTH1 (ferritin heavy chain 1)
- FZD2 (frizzled class receptor 2)
- GJA1 (gap junction protein alpha 1)
- GOLGA8A (golgin A8 family member A)
- GPC1 (glypican 1)
- GSN (gelsolin)
- HCFC1R1 (host cell factor C1 regulator 1)
- HERPUD1 (homocysteine inducible ER protein with ubiquitin like domain 1)
- HMGCS1 (3-hydroxy-3-methylglutaryl-CoA synthase 1)
- HMOX1 (heme oxygenase 1)
- HSPB8 (heat shock protein family B (small) member 8)
- HSPG2 (heparan sulfate proteoglycan 2)
- ICAM1 (intercellular adhesion molecule 1)
- ID3 (inhibitor of DNA binding 3)
- IDH1 (isocitrate dehydrogenase (NADP(+)) 1)
- IGFBP3 (insulin like growth factor binding protein 3)
- ISG15 (ISG15 ubiquitin like modifier)
- ITGAV (integrin subunit alpha V)
- ITM2C (integral membrane protein 2C)
- JCHAIN (joining chain of multimeric IgA and IgM)
- JUP (junction plakoglobin)
- KLHL24 (kelch like family member 24)
- KRT18 (keratin 18)
- KRT19 (keratin 19)
- KRT8 (keratin 8)
- LAPTM4B (lysosomal protein transmembrane 4 beta)
- LDLR (low density lipoprotein receptor)
- LDOC1 (LDOC1 regulator of NFKB signaling)
- LOC100505650
- LPIN1 (lipin 1)
- MAF (MAF bZIP transcription factor)
- MAGEA3 (MAGE family member A3)
- MAGEA6 (MAGE family member A6)
- MBNL2 (muscleblind like splicing regulator 2)
- MFAP5 (microfibril associated protein 5)
- MSLN (mesothelin)
- MSMO1 (methylsterol monooxygenase 1)
- NEU1 (neuraminidase 1)
- NFKBIA (NFKB inhibitor alpha)
- NNMT (nicotinamide N-methyltransferase)
- NUPR1 (nuclear protein 1, transcriptional regulator)
- NXN (nucleoredoxin)
- OSBPL9 (oxysterol binding protein like 9)
- PALLD (palladin, cytoskeletal associated protein)
- PBXIP1 (PBX homeobox interacting protein 1)
- PDGFD (platelet derived growth factor D)
- PDLIM1 (PDZ and LIM domain 1)
- PEG10 (paternally expressed 10)
- PELI2 (pellino E3 ubiquitin protein ligase family member 2)
- PHACTR2 (phosphatase and actin regulator 2)
- PNRC1 (proline rich nuclear receptor coactivator 1)
- PRKCI (protein kinase C iota)
- PRUNE2 (prune homolog 2 with BCH domain)
- PXDN (peroxidasin)
- RARRES2 (retinoic acid receptor responder 2)
- RGS5 (regulator of G protein signaling 5)
- RHOB (ras homolog family member B)
- RPS6KA2 (ribosomal protein S6 kinase A2)
- SC5D (sterol-C5-desaturase)
- SCNN1A (sodium channel epithelial 1 subunit alpha)
- SCPEP1 (serine carboxypeptidase 1)
- SGCE (sarcoglycan epsilon)
- SLC1A1 (solute carrier family 1 member 1)
- SLC2A3 (solute carrier family 2 member 3)
- SLCO3A1 (solute carrier organic anion transporter family member 3A1)
- SLPI (secretory leukocyte peptidase inhibitor)
- SPINT1 (serine peptidase inhibitor, Kunitz type 1)
- SPOCK2 (SPARC (osteonectin), cwcv and kazal like domains proteoglycan 2)
- SQLE (squalene epoxidase)
- ST6GALNAC5 (ST6 N-acetylgalactosaminide alpha-2,6-sialyltransferase 5)
- STAB1 (stabilin 1)
- STON1 (stonin 1)
- TFPI2 (tissue factor pathway inhibitor 2)
- TGFBR3 (transforming growth factor beta receptor 3)
- THAP11 (THAP domain containing 11)
- THBS2 (thrombospondin 2)
- TM7SF2 (transmembrane 7 superfamily member 2)
- TP53I3 (tumor protein p53 inducible protein 3)
- TPD52L1 (TPD52 like 1)
- TPM1 (tropomyosin 1)
- TPP1 (tripeptidyl peptidase 1)
- VGLL1 (vestigial like family member 1)
- WASHC4 (WASH complex subunit 4)
- WBP1L (WW domain binding protein 1 like)
- YPEL5 (yippee like 5)
- ZBED2 (zinc finger BED-type containing 2)
- ZFP36 (ZFP36 zinc finger CCCH-type)
- ZHX2 (zinc fingers and homeoboxes 2)

Down-regulated or lower (168):
ABHD2 ACOT7 ADORA2B ADRB2 AGR2 ANO1 ANP32E APOBEC3B ASF1B ASPH ATAD2 AURKB AZGP1 BDH1 BIRC5 BLM BRCA1 BUB1 CA12 CALM1 CBR3 CCNA2 CCND1 CCNE2 CCNF
CDC25A CDC45 CDC6 CDC7 CDCA4 CDCP1 CDK1 CEACAM1 CENPE CENPU CHEK1 CHEK2 CHI3L1 CSGALNACT1 CXCL1 DBF4 DHFR DKK1 DNMBP DTL DUSP4 DUSP6 EFNB2 EIF1AX EIF4EBP1
ERAP2 EREG ETV1 ETV5 EXO1 EZH2 FABP5 FABP7 FANCI FEN1 FHOD3 FOSL1 FXYD2 G0S2 GAL GINS1 GINS2 GTSE1 HELLS HMGA2 ICMT ITGB5 KIF15 KIF18B KIF4A
KNTC1 KRT1 LIG1 LTF MAD2L1 MALL MAMLD1 MCM10 MCM2 MCM3 MCM4 MCM5 MCM6 MCM7 MIS18A MKI67 MLPH MMP1 MTHFD1 MUC5B MYBL1 MYBL2 MYO10 NAV3 NCAPG
NCAPG2 NDC80 NEIL3 NET1 NETO2 NFE2L3 NT5E PAICS PCNA PDE4B PHLDA1 PHLDA2 PLAU PLK1 PLP2 PNP POLA1 POLE POLE2 POPDC3 PRC1 PRIM1 PROM1 PTPRN2 RAC2
RFC2 RFC3 RFC4 RFC5 RRM1 RRM2 S100B SCML1 SFN SFRP1 SHCBP1 SLC20A1 SLC43A3 SMAGP SMC1A SMC4 SOX9 SPRY2 SPRY4 SRPK1 SRSF7 STC1 STEAP1 STX1A SUV39H1
TCN1 TDP1 TIPIN TMEM97 TMPO TOP2A TPSAB1 TPSB2 TRIP13 TSPAN5 TSPAN8 UBE2C UNG USP1 VRK1 YKT6 ZEB1 ZWINT

Set: LJP005 MDAMB231 24H-trametinib-0.12
